cimetidine-4144
Homo sapiens, Harmonizome dataset CMAP Signatures of Differentially Expressed Genes for Small Molecules

Set type: small molecule perturbation
Association: gene-small molecule associations by differential expression of gene following small molecule perturbation
Measurement: gene expression by microarray

Increased expression (99):
ACP3, ADGRG1, AIM2, APOE, BET1L, BMP6, BRF1, BTN3A1, CA5B, CACNA1H, CCL8, CEACAM5, CEACAM7, CFDP1, CFLAR, CNOT4, CTF1, CTNS, CYP3A5, DCTN2, DDX60, DENND3, DENND5B, DOK4, EDNRA,
FSCN1, GDPD2, GPR85, H1-6, HCRTR2, HECW1, HEXIM1, HOPX, HTR1B, IFI27, IFI6, IFIH1, IFIT1, IFITM1, IGL, IRF9, ISG15, ITGB8, KCNJ5, KCNS1, LAMC2, LBP, LEPR, LRRFIP1, MAPK7,
MAPRE3, MED18, MMP27, MPL, MS4A1, NME5, NR6A1, OAS1, OAS3, OASL, PCDH7, PKNOX2, POFUT1, POU3F2, PSG3, PTPN22, PTPRB, R3HDM1, RAB6B, RIGI, RPL35A, RPS4Y1, RYR1, SAG, SBNO1,
SH2D2A, SHFL, SIPA1, SLC10A1, SLC35G2, SOCS7, SOX30, SP100, SP110, SRCAP, SSX3, STAT1, SYNJ2, TAP1, TDRD12, TM4SF1, TNFRSF11B, TNKS, TNS1, TPMT, TUBA3C, UNC5B, VCL, XYLB

Decreased expression (98):
- ABCA7 (ATP binding cassette subfamily A member 7)
- H3C7 (H3 clustered histone 7)
- GPRASP1 (G protein-coupled receptor associated sorting protein 1)
- ODAD2 (outer dynein arm docking complex subunit 2)
- SENP7 (SUMO specific peptidase 7)
- AHNAK2 (AHNAK nucleoprotein 2)
- TSGA10 (testis specific 10)
- SCN10A (sodium voltage-gated channel alpha subunit 10)
- IRF2BP1 (interferon regulatory factor 2 binding protein 1)
- ULBP2 (UL16 binding protein 2)
- MTCP1 (mature T cell proliferation 1)
- CIRSR (corepressor of RBPJ and splicing regulator)
- QTRT1 (queuine tRNA-ribosyltransferase catalytic subunit 1)
- IL12RB1 (interleukin 12 receptor subunit beta 1)
- F9 (coagulation factor IX)
- CLEC4E (C-type lectin domain family 4 member E)
- KHDRBS3 (KH RNA binding domain containing, signal transduction associated 3)
- YIF1B (Yip1 interacting factor homolog B, membrane trafficking protein)
- FAM131A (family with sequence similarity 131 member A)
- PHEX (phosphate regulating endopeptidase X-linked)
- SLC12A9 (solute carrier family 12 member 9)
- R3HCC1L (R3H domain and coiled-coil containing 1 like)
- ATP6V1B1 (ATPase H+ transporting V1 subunit B1)
- TOR4A (torsin family 4 member A)
- NYNRIN (NYN domain and retroviral integrase containing)
- OSMR (oncostatin M receptor)
- FKBP10 (FKBP prolyl isomerase 10)
- FLJ11710
- NOS1AP (nitric oxide synthase 1 adaptor protein)
- CPB2 (carboxypeptidase B2)
- EXD3 (exonuclease 3'-5' domain containing 3)
- TCEAL2 (transcription elongation factor A like 2)
- TBC1D19 (TBC1 domain family member 19)
- DNASE1L3 (deoxyribonuclease 1L3)
- SCN1B (sodium voltage-gated channel beta subunit 1)
- PNRC1 (proline rich nuclear receptor coactivator 1)
- GFI1 (growth factor independent 1 transcriptional repressor)
- CPB1 (carboxypeptidase B1)
- INO80D (INO80 complex subunit D)
- PPP2R3B (protein phosphatase 2 regulatory subunit B''beta)
- CHRNA9 (cholinergic receptor nicotinic alpha 9 subunit)
- RND1 (Rho family GTPase 1)
- ERN2 (endoplasmic reticulum to nucleus signaling 2)
- S100A9 (S100 calcium binding protein A9)
- HERC3 (HECT and RLD domain containing E3 ubiquitin protein ligase 3)
- APLP1 (amyloid beta precursor like protein 1)
- CCNO (cyclin O)
- SLC22A14 (solute carrier family 22 member 14)
- SERPINF1 (serpin family F member 1)
- GNG3 (G protein subunit gamma 3)
- HCAR3 (hydroxycarboxylic acid receptor 3)
- FOXI1 (forkhead box I1)
- IFT140 (intraflagellar transport 140)
- SMIM14 (small integral membrane protein 14)
- SLC9A5 (solute carrier family 9 member A5)
- PLCD1 (phospholipase C delta 1)
- ALS2CL (ALS2 C-terminal like)
- ZNF551 (zinc finger protein 551)
- DOK5 (docking protein 5)
- MED31 (mediator complex subunit 31)
- NPIPB15 (nuclear pore complex interacting protein family member B15)
- ABHD17B (abhydrolase domain containing 17B, depalmitoylase)
- MPP3 (MAGUK p55 scaffold protein 3)
- ASIC3 (acid sensing ion channel subunit 3)
- PCOTH (prostate and testis expressed opposite C1QTNF9B and MIPEP)
- OCA2 (OCA2 melanosomal transmembrane protein)
- CSF1R (colony stimulating factor 1 receptor)
- POM121L2 (POM121 transmembrane nucleoporin like 2)
- MOB3B (MOB kinase activator 3B)
- SLC9A8 (solute carrier family 9 member A8)
- TYRP1 (tyrosinase related protein 1)
- DSPP (dentin sialophosphoprotein)
- PDE12 (phosphodiesterase 12)
- ZBTB6 (zinc finger and BTB domain containing 6)
- KCNF1 (potassium voltage-gated channel modifier subfamily F member 1)
- ADH7 (alcohol dehydrogenase 7 (class IV), mu or sigma polypeptide)
- C11orf21 (chromosome 11 open reading frame 21)
- FBXO2 (F-box protein 2)
- AP1S1 (adaptor related protein complex 1 subunit sigma 1)
- KRT83 (keratin 83)
- IL2 (interleukin 2)
- ZNF428 (zinc finger protein 428)
- PTPRM (protein tyrosine phosphatase receptor type M)
- UCHL1 (ubiquitin C-terminal hydrolase L1)
- RFPL3 (ret finger protein like 3)
- COQ8B (coenzyme Q8B)
- KCNN1 (potassium calcium-activated channel subfamily N member 1)
- KCNK2 (potassium two pore domain channel subfamily K member 2)
- HDAC11 (histone deacetylase 11)
- CCDC71 (coiled-coil domain containing 71)
- CWF19L1 (CWF19 like cell cycle control factor 1)
- TFAP4 (transcription factor AP-4)
- BCO1 (beta-carotene oxygenase 1)
- VN1R1 (vomeronasal 1 receptor 1)
- METTL16 (methyltransferase 16, RNA N6-adenosine)
- TRPM2 (transient receptor potential cation channel subfamily M member 2)
- HMOX1 (heme oxygenase 1)
- CLUHP3 (CLUH pseudogene 3)
